CFI-400945
Homo sapiens, Harmonizome dataset LINCS L1000 CMAP Chemical Perturbation Consensus Signatures

Set type: small molecule perturbation
Association: gene-small molecule associations by differential expression of gene following small molecule perturbation
Measurement: gene expression by L1000 assay

Increased expression (10):
- WASHC4 (WASH complex subunit 4)
- PCNA (proliferating cell nuclear antigen)
- CTSB (cathepsin B)
- IKBKE (inhibitor of nuclear factor kappa B kinase subunit epsilon)
- PLOD2 (procollagen-lysine,2-oxoglutarate 5-dioxygenase 2)
- TYMS (thymidylate synthetase)
- DCSTAMP (dendrocyte expressed seven transmembrane protein)
- PAX5 (paired box 5)
- CXCL13 (C-X-C motif chemokine ligand 13)
- CDKN1A (cyclin dependent kinase inhibitor 1A)

Decreased expression (7):
- NFATC3 (nuclear factor of activated T cells 3)
- CASP10 (caspase 10)
- COPS7A (COP9 signalosome subunit 7A)
- PTGS2 (prostaglandin-endoperoxide synthase 2)
- PCDH7 (protocadherin 7)
- MECP2 (methyl-CpG binding protein 2)
- RNASE1 (ribonuclease A family member 1, pancreatic)
